CLPP_KO_GDS4791_377_mouse_brain
Mus musculus (genes given as human orthologs), Harmonizome dataset GEO Signatures of Differentially Expressed Genes for Gene Perturbations

Study: GDS4791
Link: http://www.ncbi.nlm.nih.gov/geo/query/acc.cgi?acc=GDS4791
Set type: gene perturbation
Association: gene-gene associations by differential expression of gene A following perturbation of gene B
Measurement: gene expression by microarray

Increased expression (232):
ABCA12, ADIPOR2, AFMID, AGPAT1, ANKH, AP4B1, AP5B1, APRT, ARHGAP1, ATL1, BCAN, BRI3BP, C1QA, C1QB, C1QC, C2, CADM3, CALML4, CAMSAP3, CCDC191, CCL2, CDC14B, CDC42BPG, CDC50B, CELF3,
CENPH, CEP350, CLEC18B, CLEC7A, COL15A1, CROT, CSPG5, CTSS, CUL9, CYGB, CYP26B1, DCUN1D4, DLX4, DPF3, DRC8, DTX3L, EFS, ELK4, EML2, ENTPD2, EOMES, EPB41L5, ERCC3, F7, FAM47E,
FBXL8, FBXW4, FCGR2B, FEZ2, FGD2, FRMD5, FXR2, GBP2, GBP4, GBP6, GBP7, GIMAP8, GJC2, GNA14, GNB5, GPX3, GTPBP8, GZMH, H2AJ, HEXB, HEYL, HGFAC, HLA-E, HMGA1, HS3ST2,
HSPB8, IFI35, IFI44, IFIH1, IFIT1B, IFIT2, IFIT3, IFITM3, IL20RB, INSYN2A, IRF7, IRF9, IRGM, IRX2, KAT2B, KCNA2, KCNJ1, KCNMB1, KIF11, KIF16B, KIF21A, LALBA, LGALS3, LGALS3BP, LGALS9B,
LRFN4, LRRK1, LSP1, LSR, LY6E, LY86, LYL1, MICALL2, MMS19, MMS22L, MPEG1, MSH2, MYLIP, NAA25, NANS, NDRG4, NDUFB3, NME7, NMI, NOSIP, OAS1, OAS2, OLFML1, OPN3, PARP12,
PARP14, PARP6, PARP9, PBX3, PCGF2, PCNA, PDCL2, PFKFB2, PHB1, PI4K2B, PIK3R3, PIP4P2, PIPOX, PLD4, PLEKHA7, PLEKHD1, PLTP, PNOC, POLE2, PPP6R1, PRDX2, PRKRA, PRR14, PSMA1, PSMA6,
PSMB8, PSMB9, QTRT1, R3HDM2, RAB10, RASA3, RCOR2, RGS13, RINL, RNF213, RPL28, RPS17, RRP1B, RSAD2, RTN4R, RTP4, SAMD9L, SAV1, SCAPER, SEBOX, SELPLG, SEMA3B, SERPINB9, SERTM1, SH2D5,
SH3GLB1, SLBP, SLC28A2, SLC30A4, SLC45A1, SLC4A5, SLC6A17, SLC6A2, SLC6A3, SLC6A4, SLC7A5, SLFN13, SPG7, SSH3, SSMEM1, STAG3, STAT1, STEAP1, STRA8, SYT12, TEX10, TH, TIGD5, TLCD2, TLE5,
TM7SF2, TMA7, TMEM119, TMEM138, TMEM147, TMEM212, TMEM217, TMTC4, TNFSF14, TPCN1, TPH2, TPI1, TRIM25, TRIM39, TRIM65, TRIP11, TTBK1, TYROBP, UNK, USP18, VAMP1, VPS11, VSTM2L, WT1, WWOX,
XAF1, YPEL3, ZBTB24, ZC3H12C, ZNF24, ZNF516, ZPR1

Decreased expression (244):
PPP3CB, POPDC1, NUCKS1, PCIF1, HOXB5, PDHB, SLC17A1, SLC22A14, GAREM2, FXYD7, SLC51B, NBR1, MUL1, DYNC1LI1, ZNRD2, NDUFA10, NMU, RIMS4, HUWE1, MFGE8, OLFM3, TSHZ3, HLA-DOB, PRDM15, GRIK5,
VSTM2A, NFATC2, KRIT1, PPID, GPC5, SNX8, ACSBG2, OGN, NPPC, MAL2, ZCCHC9, LRRC3, PLPPR4, VAT1, TEK, KCNC2, KIAA0408, CCK, SUZ12, LRRTM2, CCNH, ZNF43, PHTF1, CNPY1, MTMR12,
CHURC1, GOLGA1, LYPLA1, ITIH2, RPRD2, SHMT1, TNR, RANBP10, GABRA5, LRATD1, B3GNT9, HNRNPH2, GABRG1, SLC13A2, FRA10AC1, HOXB6, MEAK7, RFC5, DYNC2I2, HOXD4, DCTN4, LRRC42, HEY2, VPS33B, ZNF622,
KCTD4, RAD1, TRIM37, ZNF518B, VAMP3, SLC47A1, INSYN2B, MCF2L, TMUB1, RNF32, TUBA8, NLRP4, CRH, DECR2, GAL, MDFI, ABCC6, CACNA1G, HCRTR2, SV2A, ZFP42, JPT2, RAI1, SIPA1L3, GLDC,
PANK3, FOXI1, ZNF420, STC1, MTMR3, MYT1, TLE2, ALAS1, CASP8AP2, SLX9, NFKBIE, MCM2, ZNF251, NEUROG1, FOS, CADM2, SSTR1, PRL, SMUG1, PRSS35, DHFR, PCDHB16, HOXB2, ZDHHC20, SLC2A13,
SESN1, TXK, TMEM100, PLS3, NPTX2, DKK3, CFAP263, MTHFSD, OTX2, CALHM6, JPH3, ST3GAL2, GPR22, SRPK3, RNF8, CCDC106, SERPIND1, EVPL, CEP70, UNCX, PPY, GRM8, HOXB3, SFR1, CRACDL,
CDH1, NEK8, MIB1, MAD1L1, NINJ2, SYT5, EPHA7, CAMKV, TMEM150C, P3H3, GANC, FUBP3, RASL10B, DERL1, ELOC, TRHDE, HSBP1, IL1R2, PCDHB14, EIPR1, UBXN2B, RRP36, MYF6, ATP5F1D, SCARA3,
HACE1, CLPP, POP7, DNASE2, TAC3, RADIL, GPRC5C, PLP2, COL4A2, FECH, ASAP1, TRIP4, ZNF48, CLPB, GPCPD1, CHCHD3, SLC29A3, DBT, UBE2N, TMEM74, ART4, LGALS2, TMEM69, WSCD2, PHOX2B,
UGT8, HOXC4, HOXA5, GAL3ST1, TMEM44, SALL2, LMAN2L, ATP9B, MYO3B, RPA1, AGAP1, SPAG7, ZNF7, TADA2A, CTU1, ARHGEF2, SPOCK3, SNAP47, INAFM1, GABRA4, NEO1, LY6D, RBP4, SOWAHA, OLFML2B,
GNB2, CD2BP2, ZNF566, PCSK1, EVC2, ZNF354B, CAMK1, NKAIN2, SOX2, ADGRL3, TINF2, UBE3D, LYSMD2, IL12A, PKD2, KIF21B, ZBTB40, NDUFS2, RHOH
